Set: LJP005 HT29 24H-GSK-1059615-3.33
Species: Homo sapiens
Database: Enrichr library LINCS L1000 Chem Pert
Set type: genes differentially expressed after treatment with a drug or compound
Resource: https://clue.io/

Up-regulated or higher (111):
ABCC3, AKAP12, ANKRD10, ARMCX1, ARMCX2, AZGP1, BASP1, BAZ2B, BNIP3L, C14orf132, CAMK2N1, CAPN3, CCNG2, CDK19, CERK, CFB, CLIC5, CP, DDX3Y, DKK3, DNAJB2, EDN1, EFNA1, ERBB2, ERBB3,
FAM114A1, FHL1, FOXO4, GOLGA8A, GOLPH3L, GSN, HBP1, HCP5, HDAC6, HLA-DQA1, HLA-E, IDS, IFI27, IFI44L, IFI6, IFITM1, IGBP1, IGFBP7, IRS2, JUP, KDM5D, LETMD1, LGALS3BP, LYZ, MAGED1,
MAPT, MSRB2, MTUS1, MVP, MXI1, N4BP2L2, NDRG1, NEDD9, NIPSNAP1, NOP53, NUPR1, ORAI3, PAN2, PBXIP1, PHF20, PHYH, PLCB4, PNMA2, PROM1, PSMB8, PTN, PTPRK, QARS, QPCT, RAB40B,
RAP1GAP, RARRES1, RPL31, RPS4Y1, RSRP1, SAT1, SEL1L3, SELENOP, SEMA3C, SH3BGRL, SLC2A10, SLC35E2B, SOX4, SPATA20, ST6GALNAC2, TARBP1, TGM2, TMC5, TMSB15A, TNNC1, TNS1, TOX, TPM2, TPP1, TRIM2,
TRIM22, TSC22D1, TSPAN31, TSPAN8, UCP2, VWA5A, WDR45, WDTC1, YPEL5, ZHX2, ZKSCAN1

Down-regulated or lower (87):
- KRT13 (keratin 13)
- SPRR3 (small proline rich protein 3)
- PEA15 (proliferation and apoptosis adaptor protein 15)
- TIPIN (TIMELESS interacting protein)
- EIF1AX (eukaryotic translation initiation factor 1A X-linked)
- RAD51 (RAD51 recombinase)
- PLK1 (polo like kinase 1)
- PAICS (phosphoribosylaminoimidazole carboxylase and phosphoribosylaminoimidazolesuccinocarboxamide synthase)
- CEP55 (centrosomal protein 55)
- CCNA2 (cyclin A2)
- UBE2C (ubiquitin conjugating enzyme E2 C)
- ATAD2 (ATPase family AAA domain containing 2)
- BOP1 (BOP1 ribosomal biogenesis factor)
- MCM10 (minichromosome maintenance 10 replication initiation factor)
- SMC2 (structural maintenance of chromosomes 2)
- PSMD12 (proteasome 26S subunit, non-ATPase 12)
- SRM (spermidine synthase)
- TFAM (transcription factor A, mitochondrial)
- SERTAD2 (SERTA domain containing 2)
- TIAM1 (TIAM Rac1 associated GEF 1)
- CKS1B (CDC28 protein kinase regulatory subunit 1B)
- MAL (mal, T cell differentiation protein (MAL blood group))
- ATF5 (activating transcription factor 5)
- HPRT1 (hypoxanthine phosphoribosyltransferase 1)
- CENPU (centromere protein U)
- SPC25 (SPC25 component of NDC80 kinetochore complex)
- FOSL1 (FOS like 1, AP-1 transcription factor subunit)
- OIP5 (Opa interacting protein 5)
- PNO1 (partner of NOB1 homolog)
- YKT6 (YKT6 vesicular SNARE protein)
- POLE2 (DNA polymerase epsilon 2, accessory subunit)
- GINS2 (GINS complex subunit 2)
- FOXM1 (forkhead box M1)
- FEN1 (flap structure-specific endonuclease 1)
- SNRPG (small nuclear ribonucleoprotein polypeptide G)
- MKI67 (marker of proliferation Ki-67)
- CDK1 (cyclin dependent kinase 1)
- CDC20 (cell division cycle 20)
- RRM2 (ribonucleotide reductase regulatory subunit M2)
- CDC25A (cell division cycle 25A)
- CHEK2 (checkpoint kinase 2)
- TFRC (transferrin receptor)
- JPT1 (Jupiter microtubule associated homolog 1)
- DDX39A (DExD-box helicase 39A)
- KLHL7 (kelch like family member 7)
- SERPINA6 (serpin family A member 6)
- CENPN (centromere protein N)
- TRIP13 (thyroid hormone receptor interactor 13)
- NUP85 (nucleoporin 85)
- ODC1 (ornithine decarboxylase 1)
- STK10 (serine/threonine kinase 10)
- CHEK1 (checkpoint kinase 1)
- PHLDA1 (pleckstrin homology like domain family A member 1)
- CSTA (cystatin A)
- MAD2L1 (mitotic arrest deficient 2 like 1)
- PBK (PDZ binding kinase)
- SGCB (sarcoglycan beta)
- DHFR (dihydrofolate reductase)
- RAB5C (RAB5C, member RAS oncogene family)
- AURKA (aurora kinase A)
- SRSF3 (serine and arginine rich splicing factor 3)
- GINS1 (GINS complex subunit 1)
- HAT1 (histone acetyltransferase 1)
- BIRC5 (baculoviral IAP repeat containing 5)
- MCM4 (minichromosome maintenance complex component 4)
- UPP1 (uridine phosphorylase 1)
- CDC6 (cell division cycle 6)
- ALDH1A3 (aldehyde dehydrogenase 1 family member A3)
- RPA3 (replication protein A3)
- PPIF (peptidylprolyl isomerase F)
- DLGAP5 (DLG associated protein 5)
- LBR (lamin B receptor)
- KPNA2 (karyopherin subunit alpha 2)
- XIST (X inactive specific transcript)
- HMGB2 (high mobility group box 2)
- NME1 (NME/NM23 nucleoside diphosphate kinase 1)
- ECT2 (epithelial cell transforming 2)
- SHCBP1 (SHC binding and spindle associated 1)
- RFC3 (replication factor C subunit 3)
- TMPO (thymopoietin)
- THBS1 (thrombospondin 1)
- USP14 (ubiquitin specific peptidase 14)
- DTL (denticleless E3 ubiquitin protein ligase adapter)
- CDCA3 (cell division cycle associated 3)
- MYBL2 (MYB proto-oncogene like 2)
- NEK2 (NIMA related kinase 2)
- CENPA (centromere protein A)
